Set: CPC004 HCC515 24H-gw 3965 hydrochloride-10.0
Species: Homo sapiens
Database: Enrichr library LINCS L1000 Chem Pert
Set type: genes differentially expressed after treatment with a drug or compound
Resource: https://clue.io/

Up-regulated or higher (99):
- ABCA4 (ATP binding cassette subfamily A member 4)
- ABCB6 (ATP binding cassette subfamily B member 6 (LAN blood group))
- ABHD6 (abhydrolase domain containing 6, acylglycerol lipase)
- AOX1 (aldehyde oxidase 1)
- APBA1 (amyloid beta precursor protein binding family A member 1)
- APMAP (adipocyte plasma membrane associated protein)
- ARIH1 (ariadne RBR E3 ubiquitin protein ligase 1)
- C1QA (complement C1q A chain)
- C1QB (complement C1q B chain)
- C2CD5 (C2 calcium dependent domain containing 5)
- CAPN10 (calpain 10)
- CAST (calpastatin)
- CCDC30 (coiled-coil domain containing 30)
- CCKAR (cholecystokinin A receptor)
- CD3E (CD3 epsilon subunit of T-cell receptor complex)
- CDC14B (cell division cycle 14B)
- CDKN2A (cyclin dependent kinase inhibitor 2A)
- CEP76 (centrosomal protein 76)
- COPS8 (COP9 signalosome subunit 8)
- CPD (carboxypeptidase D)
- CPSF4 (cleavage and polyadenylation specific factor 4)
- CRBN (cereblon)
- CTSS (cathepsin S)
- CTSZ (cathepsin Z)
- CXCR4 (C-X-C motif chemokine receptor 4)
- CYP2E1 (cytochrome P450 family 2 subfamily E member 1)
- DBI (diazepam binding inhibitor, acyl-CoA binding protein)
- DLD (dihydrolipoamide dehydrogenase)
- DMWD (DM1 locus, WD repeat containing)
- DNMT1 (DNA methyltransferase 1)
- DPF2 (double PHD fingers 2)
- DYNC1LI2 (dynein cytoplasmic 1 light intermediate chain 2)
- EI24 (EI24 autophagy associated transmembrane protein)
- ENPP1 (ectonucleotide pyrophosphatase/phosphodiesterase 1)
- EPS8L1 (EPS8 signaling adaptor L1)
- EXOSC4 (exosome component 4)
- FAM234B (family with sequence similarity 234 member B)
- FBXO7 (F-box protein 7)
- GABPB1 (GA binding protein transcription factor subunit beta 1)
- GCLC (glutamate-cysteine ligase catalytic subunit)
- GMFB (glia maturation factor beta)
- GNL1 (G protein nucleolar 1)
- HLA-DRA (major histocompatibility complex, class II, DR alpha)
- HTR5A (5-hydroxytryptamine receptor 5A)
- HUNK (hormonally up-regulated Neu-associated kinase)
- HUS1 (HUS1 checkpoint clamp component)
- IFNA2 (interferon alpha 2)
- IFT122 (intraflagellar transport 122)
- IL6ST (interleukin 6 cytokine family signal transducer)
- IMPG1 (interphotoreceptor matrix proteoglycan 1)
- INTS9 (integrator complex subunit 9)
- ITGA2 (integrin subunit alpha 2)
- ITGA4 (integrin subunit alpha 4)
- ITPKC (inositol-trisphosphate 3-kinase C)
- KCNJ5 (potassium inwardly rectifying channel subfamily J member 5)
- KCNK5 (potassium two pore domain channel subfamily K member 5)
- KDM4A (lysine demethylase 4A)
- KRT31 (keratin 31)
- LGALS8 (galectin 8)
- LOC100508797
- LRPAP1 (LDL receptor related protein associated protein 1)
- MAN2B1 (mannosidase alpha class 2B member 1)
- MOG (myelin oligodendrocyte glycoprotein)
- MYCBP2 (MYC binding protein 2)
- NOTCH2 (notch receptor 2)
- NPR1 (natriuretic peptide receptor 1)
- NPRL3 (NPR3 like, GATOR1 complex subunit)
- NR0B2 (nuclear receptor subfamily 0 group B member 2)
- NRXN2 (neurexin 2)
- NSDHL (NAD(P) dependent 3-beta-hydroxysteroid dehydrogenase NSDHL)
- ORC1 (origin recognition complex subunit 1)
- P2RX1 (purinergic receptor P2X 1)
- P2RY13 (purinergic receptor P2Y13)
- PAX4 (paired box 4)
- PDGFRA (platelet derived growth factor receptor alpha)
- PEBP1 (phosphatidylethanolamine binding protein 1)
- PGAM1 (phosphoglycerate mutase 1)
- PI3 (peptidase inhibitor 3)
- PLCE1 (phospholipase C epsilon 1)
- PPP2R5D (protein phosphatase 2 regulatory subunit B'delta)
- PRKX (protein kinase cAMP-dependent X-linked catalytic subunit)
- PRPF18 (pre-mRNA processing factor 18)
- PSMD10 (proteasome 26S subunit, non-ATPase 10)
- PTN (pleiotrophin)
- SNX11 (sorting nexin 11)
- SOS2 (SOS Ras/Rho guanine nucleotide exchange factor 2)
- STUM (stum, mechanosensory transduction mediator homolog)
- SYNRG (synergin gamma)
- SYT11 (synaptotagmin 11)
- TAF9B (TATA-box binding protein associated factor 9b)
- TAPBPL (TAP binding protein like)
- TCTN1 (tectonic family member 1)
- TJAP1 (tight junction associated protein 1)
- TMEM230 (transmembrane protein 230)
- TXNRD1 (thioredoxin reductase 1)
- UBR7 (ubiquitin protein ligase E3 component n-recognin 7)
- WSB1 (WD repeat and SOCS box containing 1)
- XPNPEP1 (X-prolyl aminopeptidase 1)
- YME1L1 (YME1 like 1 ATPase)

Down-regulated or lower (31):
YME1L1, CALU, ASAP3, EHD1, FBXL5, FAM120A, BBX, EPB41L1, PSMB1, HARS1, DDX19A, HHEX, GTPBP4, CDKL3, AKR1C1, HTRA2, BABAM2, DNAAF2, AP3S2, ZNF83, IDH2, ZNF821, CEBPE, DSCC1, GNA15,
FGFR2, ZNF862, GOLGB1, POU5F1P4, DHRS2, ZNF91
